elk1 23426362 lncap lof human gpl570 gse34589
Homo sapiens, Enrichr library TF-LOF Expression from GEO

Study: GSE34589
Set type: genes differentially expressed after knockdown, knockout, mutation or overexpression of the named gene
Resource: http://www.ncbi.nlm.nih.gov/geo/

Up-regulated or higher (164):
CDC42SE2, MYD88, C21orf91, MARCHF7, CPT2, PSAT1, RASSF3, RNF34, CREB3L4, MAFB, LPAR3, KCNK1, NEK2, RCAN3, NCAPG, FOXO3, ITM2B, APOBEC3F, DIAPH3, YTHDC1, MGME1, DCPH1, SLC12A2, IBA57, MST1,
PAK3, PARVA, HEPH, CNDP2, MRPS18B, EFNA5, ANKFY1, LAMP2, C1orf174, RDX, HNF4A, YRDC, TMEM33, CFLAR, EPCIP, MAN2C1, KLHL28, MAD2L1, RFX5, MYNN, LY6G6C, CHD3, HGH1, CD24, ASMTL,
ZWINT, SLC16A4, RBPJ, LOC400027, TANGO6, TMEM221, CALD1, GPHRA, KIF3A, MED19, EIF5B, PURA, NADK, ADRA2A, DAZAP2, ZIC2, KLHL5, HIBADH, 9930023K05RIK, GLDC, ARL8B, HS2ST1, CAMK2N1, SLC39A10, MARCKS,
SFXN2, TRIQK, SLC41A2, MYG1, MT1X, FANCI, ACAT2, SNX5, CAMK2B, CD6, CDC20, IGFBP3, SLC38A2, MAP7, MIOS, GCLM, ZNF277, GLI3, CNGA1, SNW1, FAM171A1, EGLN1, CHPT1, SNX16, LOC100132460,
ACKR3, PDGFA, OVOL2, GTF3C2, LOC100506090, MARS1, NDN, ZNF587B, NUCKS1, NKX3-1, ARLN, AP4E1, HJURP, ZNF703, LDAH, FBXO3, LOC100510542, ARHGEF40, TSR1, SLC44A1, CCDC74B, FOXO3B, LARP4, LAMA3, FAM3C,
MYLK, ADI1, LPGAT1, ASPH, NUP93, PAWR, PMEPA1, DLAT, MAOA, FGF13, TM7SF3, FBXO9, SPTLC2, ELOVL5, TMEM185B, USP9Y, HP1BP3, AP3S1, ULK2, CDK14, SNAP47, NSF, DMRT3, EMSY, CCR1,
EIF5A2, NPC1, TUBB4B, ASB5, DHRS13, PEBP4, NLGN1, HSDL2, SOCS1, METRN, RNF141, DNAJC22, BANK1, TSEN2

Down-regulated or lower (10):
- PITHD1 (PITH domain containing 1)
- MCOLN3 (mucolipin TRP cation channel 3)
- AKAP12 (A-kinase anchoring protein 12)
- RAC2 (Rac family small GTPase 2)
- NXF3 (nuclear RNA export factor 3)
- LOC285326
- LINC00674 (long independently transcribed non-coding RNA 674)
- DOT1L (DOT1 like histone lysine methyltransferase)
- GABRA6 (gamma-aminobutyric acid type A receptor subunit alpha6)
- CASP2 (caspase 2)
